Organism: Mus musculus
Source: Enrichr library Gene Perturbations from GEO
Set type: genes differentially expressed after knockdown, knockout, mutation or overexpression of the named gene
Resource: http://www.ncbi.nlm.nih.gov/geo/

Up-regulated or higher (381):
Glrx5 Gm8203 Ppp1r18 Kdelr1 Cd5 Cst3 Rpl37rt Ybx3 Itm2b AI467606 Hmox1 Otulinl AW112010 Pf4 A130040M12Rik Lat Ppp1cb Cox7a2l Rpl37a GM19558 Mrfap1 Myh9 Ywhaz LOC100504120 Pgd
Lamp1 Nrgn Dgka Tprg1l Actn1 Vim Fkbp5 Ftl1 Slfn2 Coro1b S100a9 Tmem50a GM20253 Slc3a2 Ighm Ndfip1 Rap1b Tyrobp Tmem71 H2bc13 Bnip3l S100a10 Zyx Prex1 E430024C06RIK
Hbb-b2 Ctsw Vcam1 Selenop Ahsp Rplp2 Ifitm2 Akr1a1 Rpl35a Gda Ccnd2 Tmsb10 Oaz1 Lyz2 4921519G19Rik Rpl27 Rbx1-ps Snrpg Lgals1 Cytip Ccl5 Dek LOC100504949 Txnip Ndufa1
Arl6ip5 Fyn Ndufa2 Sem1 Gpr65 Spn Hp Stk4 Nptn Rpl36al Lilrb4a Ms4a6b Gm13363 Ctsd Anxa5 LOC100038947 Mrc1 Picalm Glud1 Ywhab Cd3d LOC381765 Igk-V21 Ighv1-72 Iscu
Erdr1x Slpi Ywhah Igtp Vcp Stk10 Tent5c Hnrnpab Cotl1 Pik3ip1 Zfp36l2 Vdac2 Atp1b3 Klrd1 Itgb7 Myd88 Id2 Eef1b2 Ly6c1 H2az1 Gm3150 LOC630855 Rgs2 Prelid1 Cox5a
Ear2 C1qa Ppbp Hbb-b1 Fcgr4 H4c3 B4galt1 Rps6ka1 Sat1 Dap Arpc1b Efhd2 Ca2 Pkm Ctla2b Hsd11b1 Tubb5 Tgfbi Wasf2 Rps27rt H2bc4 Hpcal1 Anp32b Tmem176b Eno1b
Xlr4b Trf Cd28 Atp6v0c Thy1 C1qb Jchain Cd3e Hint1 Capza1 Chmp4b Gramd4 S100a8 Septin9 Cox6b1 Ms4a4b Tcf7 Tcrb-J Fyb1 Pdcd4 LOC665506 Jak2 Gpx4 Alox5ap Slc40a1
Lst1 Pgk1 Igkv4-55 Ndufv3 Arrb2 Cox6a1 Higd2a Laptm5 Vsir Tsc22d1 Smad4 Leprotl1 Atp5mf Hexa Herpud1 Igkv4-72 Cxcr4 Snrpf S100a11 Gltp Ngp Eif3f C1qc Adamdec1 Ifitm3
Prkch Slc4a1 Glul Ltf Dusp1 Ttyh3 Ddx3y Cd5l Atp5me Asah1 Rnaset2b Dapl1 Edf1 Pomp Igkv12-46 Nfkb1 Hba-a2 Cebpb Gm2a Camp Krt42 Alas2 Cd3g Emb Il7r
Atp6ap2 Grn Tmbim6 Ptpn22 Ifi47 Kbtbd11 Spcs3 Igk Capza2 Crip1 Rpl14 Saraf Notch1 Lcn2 Fcgr3 Psme1 Adgre1 Tsc22d3 Elovl5 F13a1 Ifit1bl1 Igfbp4 AI790276 Igkv15-103 Arl4c
Npc2 Creg1 Grina Ctsb Ubr5 Micall1 S100a6 Cnn2 Bcl11b Apoe Nfkbia Cox7a2 Xbp1 Ifngr1 Pde2a Atp11b Gzma H3c7 Cat Eif4b Mmp8 Trav9d-3 Cmtm6 Ssh2 Ccl6
Rplp1 Pcbp2 Taldo1 Tgtp1 Fcna Ndufa13 Ms4a6c GM19831 Gstp1 Ctla2a Igkv6-14 Gsr P4hb Atp5pd Igh-VJ558 Wfdc17 Anxa11 S100a4 Lyz1 Rgs10 Ddit4 Rhog Gm5526 Nkg7 Msrb1
Mpeg1 Cox6c Gnai2 Trp53inp1 Lef1 Csf1r Cd8b1 Ldha Clec7a Ppp2r1a Sec61g Rab8b Lgals3 Clec4a3 Entrep3 Fxyd5 1200015M12Rik Cdkn2d Ppp1r21 Fcer1g Anxa1 Abracl Ifitm6 Ap3s1 Itgb2
Nr4a1 Il2rb Itgal 3930401B19Rik Prdx1 Ca1 Capns1 Mettl9 Ifi27l2a Smc4 Gpsm3 Prkcq Ighg3 Gm10221 Itm2c Cd44 Cited2 Heca Ifitm1 Rassf5 Adgre5 Lgals3bp Rpl36 Smpdl3a Plbd1
Gpi1 Rnf149 Adgre4 Cd9 Lck Dnajc15 Mdh2 Flna Tmed2 Psca Tspan13 Ccdc74a LOC100505062 Selplg Myl6 Eif3e Tox2 Chil3 Esyt2 Cyb5a Igk-V1 Emp3 Il18r1 Ighg2b H2bc22
Rpsa Prr13 Gpx1 Ighg Rapgef6 Ighg1

Down-regulated or lower (219):
Apobec3, H3f3b, Btg2, Rpl13a, Rpl32, Srpk3, Clec2l, Tpt1, LOC100504784, Rpl3, Lrrk2, Malt1, Fcrla, Fcrl1, Mef2c, Ly86, Ccnl1, H2-K1, Cd180, Smim14, Cd74, Rpl7a, A130071D04Rik, Igkv6-23, Gm4076, Rps6-ps4,
Igkv8-30, Iglc2, Tnfrsf13c, Dnajc7, Rpl26, Ctsh, Slc22a16, Ms4a1, Hvcn1, Rasgrp3, Gimap6, Atp2a3, Gm10293, Fcer2a, Eif2s3x, Hmgn2-ps1, Ly6a, Cd55, Rpl10a, Snn, Btg1, Spib, Stt3b, Ptp4a3, AW555355,
Coro1a, Cr2, Zbtb18, Dalrd3, Gm20559, Irf8, H2-Eb1, Cd19, Igkv6-20, Cd79b, Ncf4, Snx2, Malat1, 9630023C09Rik, Dusp2, Rpl4, Fcmr, Scd1, Ddx17, AI131651, 6330407A03Rik, Eef1a1, Cd38, 5830436I19RIK, BC094435,
S1pr1, Tcl1b3, Mir142, Fgd2, Fcgr2b, Leng8, Hhex, Gga2, Ppia, Hnrnpa2b1, Pxdc1, Actb, Rpl17, Ddx5, Blnk, D930050J11, Pold4, Tlr1, Gm19980, Fus, 4833423F13Rik, Zfp36, Csprs, Rpl39-ps1, Rabep2,
Bank1, Ralgps2, Neil1, Limd1, Pisd-ps1, Sh3bgrl3, Ccm2, Rps3a1, Rack1, H2-Ab1, Ptma, Cd52, Mylip, Irag2, H2-Q6, Zfp36l1, LOC100505088, Blk, Fau, Rpl6, Cyb561a3, LOC100048552, Lmo2, Cd1d1, H2-Ob,
Jund, Iglc3, A530030E21Rik, Il4i1b, Arglu1, H2-D1, Siglecg, Rpl19, Plac8, Itpr3, Sash3, Bach2, Fam43a, Cd79a, H2-M3, Napsa, Mndal, Rps5, Mzb1, H2-DMb2, Cxcr5, E330020D12Rik, Sipa1, Myo1c, Pisd-ps3,
Fos, Rps2, Syvn1, Mknk2, Eef2, Ell3, Serp1, H2-DMb1, 2310050P20Rik, Rpl17-ps10, Pabpn1, Ctsz, Hnrnph1, Acap1, B3gnt5, Gpr18, Ciita, Cd72, Cd83, Snx8, Helz2, Cables2, Cd22, Ly6d, Btk,
Eif4a2, Tnfrsf13b, Map4k1, Syk, Cd24a, Ubb-ps, Tbc1d10c, Pxk, D130062J21Rik, Cd37, Xist, Prkcb, H2-L, Rpl12, H2-Oa, H3f3a, Ccr6, Actg1, LOC100503721, Unc93b1, Foxp1, Ltb, Rps24, Arhgdib, Swap70,
Niban3, Pou2af1, Gm8225, H3f5, Srsf5, Rplp0, Pld4, Rpl31-ps12, Shisa5, Rpl28, Mif4gd, Gimap8, H2-Aa, Btla, Rpl27a, Ptpn6, Sfpq, Dok3

Gene list: Xbp1 expression of XBP1s, an spliced version of the protein mouse GSE6980 sample 1507
Study: GSE6980
